Organism: Homo sapiens
Source: Harmonizome dataset Tahoe Therapeutics Tahoe 100M Perturbation Atlas
Set type: drug perturbation
Association: gene-drug perturbation associations by differential expression of gene following drug perturbation
Measurement: gene expression by RNA-seq

Increased expression (100):
- FN1 (fibronectin 1)
- APOB (apolipoprotein B)
- PLCB1 (phospholipase C beta 1)
- DSPP (dentin sialophosphoprotein)
- SPTBN1 (spectrin beta, non-erythrocytic 1)
- ERRFI1 (ERBB receptor feedback inhibitor 1)
- SAMD4A (sterile alpha motif domain containing 4A)
- DST (dystonin)
- ITGA2 (integrin subunit alpha 2)
- LRMDA (leucine rich melanocyte differentiation associated)
- MAML2 (mastermind like transcriptional coactivator 2)
- EHBP1 (EH domain binding protein 1)
- DOCK4 (dedicator of cytokinesis 4)
- DCBLD2 (discoidin, CUB and LCCL domain containing 2)
- RALGAPA2 (Ral GTPase activating protein catalytic subunit alpha 2)
- GPC6 (glypican 6)
- ITPR2 (inositol 1,4,5-trisphosphate receptor type 2)
- FAT1 (FAT atypical cadherin 1)
- RERE (arginine-glutamic acid dipeptide repeats)
- FRMD5 (FERM domain containing 5)
- ELL2 (elongation factor for RNA polymerase II 2)
- FNDC3B (fibronectin type III domain containing 3B)
- LRRTM4 (leucine rich repeat transmembrane neuronal 4)
- RBM39 (RNA binding motif protein 39)
- NKD1 (NKD inhibitor of Wnt signaling pathway 1)
- ATXN1 (ataxin 1)
- ROCK2 (Rho associated coiled-coil containing protein kinase 2)
- VCL (vinculin)
- MAGI2 (membrane associated guanylate kinase, WW and PDZ domain containing 2)
- MAP4K4 (mitogen-activated protein kinase kinase kinase kinase 4)
- MACF1 (microtubule actin crosslinking factor 1)
- GPAM (glycerol-3-phosphate acyltransferase, mitochondrial)
- MDM2 (MDM2 proto-oncogene)
- SNTB1 (syntrophin beta 1)
- ITGB1 (integrin subunit beta 1)
- SOX5 (SRY-box transcription factor 5)
- MBNL3 (muscleblind like splicing regulator 3)
- SPATS2L (spermatogenesis associated serine rich 2 like)
- ARHGAP9 (Rho GTPase activating protein 9)
- PEG3 (paternally expressed 3)
- SVIL (supervillin)
- JMJD1C (jumonji domain containing 1C)
- ZBTB20 (zinc finger and BTB domain containing 20)
- ASPH (aspartate beta-hydroxylase)
- AFDN (afadin, adherens junction formation factor)
- A2M (alpha-2-macroglobulin)
- APLP2 (amyloid beta precursor like protein 2)
- DSCAM (DS cell adhesion molecule)
- ABTB3 (ankyrin repeat and BTB domain containing 3)
- ITGAV (integrin subunit alpha V)
- ROBO1 (roundabout guidance receptor 1)
- LCOR (ligand dependent nuclear receptor corepressor)
- CEMIP2 (cell migration inducing hyaluronidase 2)
- TRIM26 (tripartite motif containing 26)
- SESTD1 (SEC14 and spectrin domain containing 1)
- PTPRM (protein tyrosine phosphatase receptor type M)
- RUNX1 (RUNX family transcription factor 1)
- MYH9 (myosin heavy chain 9)
- PLOD2 (procollagen-lysine,2-oxoglutarate 5-dioxygenase 2)
- C3 (complement C3)
- NRIP1 (nuclear receptor interacting protein 1)
- IGF1R (insulin like growth factor 1 receptor)
- AHR (aryl hydrocarbon receptor)
- LDHA (lactate dehydrogenase A)
- HS2ST1 (heparan sulfate 2-O-sulfotransferase 1)
- CADM1 (cell adhesion molecule 1)
- MAN1A1 (mannosidase alpha class 1A member 1)
- FOXP1 (forkhead box P1)
- CNKSR3 (CNKSR family member 3)
- STAT1 (signal transducer and activator of transcription 1)
- PTCHD4 (patched domain containing 4)
- SMAD3 (SMAD family member 3)
- ITGA1 (integrin subunit alpha 1)
- TNS1 (tensin 1)
- PTPRN2 (protein tyrosine phosphatase receptor type N2)
- TF (transferrin)
- ITGB5 (integrin subunit beta 5)
- PHF3 (PHD finger protein 3)
- ITIH2 (inter-alpha-trypsin inhibitor heavy chain 2)
- HSP90B1 (heat shock protein 90 beta family member 1)
- KIZ (kizuna centrosomal protein)
- ENO1 (enolase 1)
- YAP1 (Yes1 associated transcriptional regulator)
- EXT1 (exostosin glycosyltransferase 1)
- GMDS (GDP-mannose 4,6-dehydratase)
- GPC3 (glypican 3)
- MTUS1 (microtubule associated scaffold protein 1)
- MALT1 (MALT1 paracaspase)
- VMP1 (vacuole membrane protein 1)
- BCL2L1 (BCL2 like 1)
- EIF3A (eukaryotic translation initiation factor 3 subunit A)
- TBC1D8 (TBC1 domain family member 8)
- FAM135A (family with sequence similarity 135 member A)
- PARD3 (par-3 family cell polarity regulator)
- EPAS1 (endothelial PAS domain protein 1)
- MBNL2 (muscleblind like splicing regulator 2)
- ASAP2 (ArfGAP with SH3 domain, ankyrin repeat and PH domain 2)
- TRIO (trio Rho guanine nucleotide exchange factor)
- MALRD1 (MAM and LDL receptor class A domain containing 1)
- TGFBR2 (transforming growth factor beta receptor 2)

Decreased expression (100):
IGF2, MT2A, TPT1, GAPDH, APOA2, RPL11, RPL37A, RPS6, FTL, RPL35A, RPLP1, RPS24, TMSB10, RPS19, RPS8, RPL31, RPS27A, RPL34, RPLP2, AHSG, RPL23, RPS12, TIMP1, RPS13, SERPINA1,
RPS29, RPS14, SERPINE1, DDIT4, RPS21, RPS23, RPL9, RPS25, PTMA, RPLP0, CCL20, NDRG1, RPL26, RPS3, RPL5, RPL12, RPL28, RPL19, APOE, RPL32, RACK1, RPS10, RPL37, RPS11, S100A9,
IGFBP1, RPS16, RPL36, ACTG1, RPL8, RPL38, RPS5, HMGA1, ISG15, APOA1, IER3, RPL27, RPL7A, LOC112694756, RPS17, CP, RPL36A, RPL15, GNAS, RPL10A, EIF1, IFI6, RPS27, RPL27A, EGR1,
GDF15, RPS20, RPL30, ETFB, B2M, RPS15, S100P, APOC1, IL32, RPL35, RPL17-C18orf32, ATP5F1E, IFITM1, VIM, AMBP, UQCRB, IFITM3, UBC, CST3, MARCKS, CAMK2N1, COX4I1, NFKBIA, S100A6, H3-3B

Gene set: Apalutamide_HepG2/C3A
Apalutamide perturbation in HepG2/C3A cell line (Tahoe Therapeutics)
